Organism: Homo sapiens
Source: Harmonizome dataset LINCS L1000 CMAP CRISPR Knockout Consensus Signatures
Set type: gene perturbation
Association: gene-gene associations by differential expression of gene A following perturbation of gene B
Measurement: gene expression by L1000 assay

Increased expression (248):
MAP7, FCGBP, RHOBTB3, CHP1, MAGEA3, GOLGA8A, CYTH1, NNMT, NBPF10, PCSK1, UGT2B17, HS2ST1, ENPP2, TRIP13, ADARB1, ZBTB38, SELENOP, RPS4Y1, NUCKS1, ELP1, SLC26A2, LUC7L3, ENC1, SPATA20, MAGEA12,
CA9, CHGB, TOP2A, GOLIM4, HCLS1, ID1, CPS1, HMGB1, TFF3, CA12, CYP2A6, SPRY2, GOLGA8H, CDK5RAP3, PDE4D, MAP3K5, FBN2, KIF20A, LIG1, KRT20, RRBP1, MAP2K6, HDAC6, MMP1, AKR7A2,
SRSF1, MBOAT7, SIRT3, DHRS11, LMNB1, SIK1, PTCH1, PGAM1, MUC2, ADAM28, CDC20, NES, PMP22, FERMT1, PTPRN2, TUBB4B, SRSF6, ADORA2B, BTBD3, HLA-DPA1, KDM5D, SNRNP70, SLC27A2, GRIA2, ANOS1,
CLASRP, ZNF266, TFF1, CLCA1, DLGAP5, DDX39A, SKP2, NTS, MUC16, ATP8A1, FGFR3, NTRK2, MKNK1, LMNB2, PAFAH1B1, CGA, HMGB3, GFAP, C1QB, HMG20B, SLC25A6, GPM6A, CDC25B, DUSP2, EIF4G1,
CBX1, DHFR, DYNC1LI2, SLC25A24, TXLNA, MCF2L, FUBP1, SUB1, COL9A3, GSTA1, TAF15, BSG, BCLAF1, UTP18, HGSNAT, EDN3, MED22, ARHGEF12, HNRNPA2B1, RASIP1, ETV1, CALML4, CCNA2, GALNT12, NR1I2,
LRRC59, LAPTM4B, SLC39A8, TCN1, TNC, ABCA2, DUT, AGRN, FZD10, NFASC, MUC5B, OXA1L, HNRNPA1, EML3, ALDH1A1, DROSHA, SNRPA, UGT8, DCAF16, IGFBP4, C2CD5, DDX3Y, GINS2, PAXIP1, ANXA6,
TARDBP, IPO5, FANCL, C1QA, TNKS, H2AX, SEPTIN9, HYOU1, PBX1, CEP43, CCNB1, AKAP13, FANCG, ANP32A, CCDC88A, NDRG3, B3GNT1, SUPT16H, ARHGDIA, MYO5C, RNPS1, SPINK4, CDH17, MCTP2, SLC27A3,
ADCY1, MLEC, PRR11, CHST2, CAMKK2, CCDC86, SI, HDAC1, SNTB2, ALG13, ZNF274, AKAP8, QTRT1, SRSF5, AURKB, SLC6A8, UCKL1, IGF2BP3, PHACTR2, USP32P2, AGPAT5, PGGHG, PIGR, APLNR, MID1,
EPS8L2, PTPRD, VIM, CBX5, MARCKS, ZWINT, MARCKSL1, WEE1, GNAO1, IFT74, HNRNPA0, GPR37, INTS3, NCAPG2, CPNE1, ENO2, NFAT5, ARHGDIB, UXT, LGR4, TUBB2A, MUC4, USP48, KLF9, TSEN2,
HEPH, CXCR4, DLK1, GPX2, POSTN, CYP2B6, KIF1B, PCDH9, LPCAT1, NELL2, MYL1, PRKDC, EXT1, GINS1, PNISR, CHST1, PMPCA, ERBB2, MTR, TXNIP, VEGFA, LGALS1, NOX1

Decreased expression (249):
DNAJA3, S100A8, ATF3, CYP1B1, LTF, NIBAN1, AZGP1, NPY1R, PRKAR2B, CXCL12, TM4SF1, S100A9, FABP4, DCN, CDKN1A, H2AC6, CYB5A, DEPP1, CRYAB, HSPA1A, UCHL1, IL1RN, ALDH1A3, G0S2, CFB,
GEM, TACSTD2, CCL20, FGF13, CHAC1, PPP1R3C, ACP3, LCN2, ADH1B, RRAGD, TNFSF10, HSPB8, NUDT9, CRISP3, SLPI, STEAP1, ARHGAP29, CST6, ANXA3, SNHG32, MT1M, MGP, S100A7, MT1G, H1-2,
AREG, CD36, TSPAN8, COX7A1, CSRP2, ASPN, PALMD, SRPX, MDK, RAB29, CHRDL1, NEU1, NUPR1, MSMB, GSTM3, CXCL2, SCEL, VAMP5, BIRC3, CHST15, FXYD3, CLU, YPEL5, FGFR1, EIF5A,
GPNMB, MT1HL1, PLAAT3, PRSS8, HBD, ECM2, GLRX, SLC38A2, MMP7, GNAS, STC2, RGS10, APOD, GULP1, MT1E, NT5E, MT1F, CYB5R1, SARS1, GMPR, RHOD, GPX1, DEFA4, ASNS, DDIT3,
PLAAT4, GYG1, CEBPB, BUD31, RAP1B, MT1X, ALOX15B, ADIRF, MT2A, TFPI, TNFRSF12A, FIS1, COBLL1, MT1H, H2BC5, PPP1R1A, PDHX, TFPI2, FHL1, OLFML3, FGG, HBB, LY96, HMOX1, PDZK1IP1,
BPHL, IGFBP5, ACVR1, SAR1B, LTB, TIPARP, BEX4, ZBTB18, ISG20, MYBPC1, PSMA6, GDF15, ELOVL5, LRRC17, RBM47, PLBD1, ATP6V0B, S100A12, COL14A1, KLK11, HBP1, MSMO1, TPD52L1, TARP, GTF2B,
PLIN2, ARMCX1, GPRC5A, CEACAM6, PEX11A, CITED2, TSC22D3, HPSE, CDH1, SERPINB8, ATP2B4, SELL, RPS27L, NRBF2, VAMP8, SLC35E3, MAP1LC3B, OSBPL8, DEFB1, SH3GLB1, RAMP1, NMU, VEGFC, C1orf54, SLC6A14,
LYPD1, NUDT4, CSTA, LAMTOR3, JCHAIN, SERPINA3, ALCAM, GUK1, ATP6V1H, DES, LHFPL6, GTF3A, PDZRN3, FLRT3, BID, TMBIM1, GHITM, ODC1, SLC19A2, LAMP3, EMC3, WBP1L, DUSP5, ADAMTS1, MRPL49,
DRAM1, PLN, SGCE, DAXX, PPL, SCGB1D2, NUP58, ARG1, WTAP, TSPYL5, PMAIP1, LST1, EMP2, CRIP2, PTP4A3, UBFD1, ATP6V1E1, AMDHD2, BCL2A1, STOM, SERPINB2, USP15, S100A14, SH3BGR, CRISPLD2,
HOPX, GOLT1B, TBC1D9, KCNS3, LYRM4, ZNRD2, SPON2, LSM1, LUM, ATG3, ATP6V1D, SCGB2A2, OGN, NRN1, KLK10, KLK3, GUCY1A1, CNN3, SLC25A46, GREB1, CDC37L1, SORBS1, SC5D, GPR137B

Gene set: GRM2
glutamate receptor, metabotropic 2. L-glutamate is the major excitatory neurotransmitter in the central nervous system and activates both ionotropic and metabotropic glutamate receptors. Glutamatergic neurotransmission is involved in most aspects of normal brain function and can be perturbed in many neuropathologic conditions. The metabotropic glutamate receptors are a family of G protein-coupled receptors, that have been divided into 3 groups on the basis of sequence homology, putative signal transduction mechanisms, and pharmacologic properties. Group I includes GRM1 and GRM5 and these receptors have been shown to activate phospholipase C. Group II includes GRM2 and GRM3 while Group III includes GRM4, GRM6, GRM7 and GRM8. Group II and III receptors are linked to the inhibition of the cyclic AMP cascade but differ in their agonist selectivities. Two transcript variants encoding different isoforms have been found for this gene. [provided by RefSeq, Jul 2008] (NCBI Entrez Gene Database, 2912)
Link: https://ncbi.nlm.nih.gov/gene/2912
